Rucaparib (phosphate)_KATO III
Homo sapiens, Harmonizome dataset Tahoe Therapeutics Tahoe 100M Perturbation Atlas

Rucaparib (phosphate) perturbation in KATO III cell line (Tahoe Therapeutics)

Set type: drug perturbation
Association: gene-drug perturbation associations by differential expression of gene following drug perturbation
Measurement: gene expression by RNA-seq

Increased expression (100):
- FGFR2 (fibroblast growth factor receptor 2)
- GMDS (GDP-mannose 4,6-dehydratase)
- MAML2 (mastermind like transcriptional coactivator 2)
- FTH1 (ferritin heavy chain 1)
- CEMIP (cell migration inducing hyaluronidase 1)
- EHBP1 (EH domain binding protein 1)
- NPSR1 (neuropeptide S receptor 1)
- VEGFA (vascular endothelial growth factor A)
- GFPT1 (glutamine--fructose-6-phosphate transaminase 1)
- KLHL29 (kelch like family member 29)
- ARHGAP32 (Rho GTPase activating protein 32)
- PDIA4 (protein disulfide isomerase family A member 4)
- H1-0 (H1.0 linker histone)
- MBNL2 (muscleblind like splicing regulator 2)
- GARS1 (glycyl-tRNA synthetase 1)
- CDK6 (cyclin dependent kinase 6)
- FAT1 (FAT atypical cadherin 1)
- RUNX1 (RUNX family transcription factor 1)
- FNDC3B (fibronectin type III domain containing 3B)
- LPP (LIM domain containing preferred translocation partner in lipoma)
- KDM3A (lysine demethylase 3A)
- TNIK (TRAF2 and NCK interacting kinase)
- IARS1 (isoleucyl-tRNA synthetase 1)
- ATXN1 (ataxin 1)
- AREG (amphiregulin)
- SLC2A1 (solute carrier family 2 member 1)
- FLNB (filamin B)
- BIRC6 (baculoviral IAP repeat containing 6)
- CANX (calnexin)
- NDRG1 (N-myc downstream regulated 1)
- RPS3 (ribosomal protein S3)
- P4HB (prolyl 4-hydroxylase subunit beta)
- KLF5 (KLF transcription factor 5)
- AHNAK (AHNAK nucleoprotein)
- ITGA6 (integrin subunit alpha 6)
- RPL35A (ribosomal protein L35a)
- AOPEP (aminopeptidase O (putative))
- SEC61A1 (SEC61 translocon subunit alpha 1)
- AGR2 (anterior gradient 2, protein disulphide isomerase family member)
- HERPUD1 (homocysteine inducible ER protein with ubiquitin like domain 1)
- SPTBN1 (spectrin beta, non-erythrocytic 1)
- GOLGA4 (golgin A4)
- SLC7A11 (solute carrier family 7 member 11)
- HM13 (histocompatibility minor 13)
- ATF7IP2 (activating transcription factor 7 interacting protein 2)
- AGAP1 (ArfGAP with GTPase domain, ankyrin repeat and PH domain 1)
- ANXA2 (annexin A2)
- RPN1 (ribophorin I)
- RAB1A (RAB1A, member RAS oncogene family)
- HLA-C (major histocompatibility complex, class I, C)
- COG5 (component of oligomeric golgi complex 5)
- ARHGAP26 (Rho GTPase activating protein 26)
- PMM2 (phosphomannomutase 2)
- MYH9 (myosin heavy chain 9)
- GRB10 (growth factor receptor bound protein 10)
- EIF4G2 (eukaryotic translation initiation factor 4 gamma 2)
- FAM135A (family with sequence similarity 135 member A)
- HSPA5 (heat shock protein family A (Hsp70) member 5)
- RPL37A (ribosomal protein L37a)
- ANO1 (anoctamin 1)
- HSP90B1 (heat shock protein 90 beta family member 1)
- RPS12 (ribosomal protein S12)
- KIF16B (kinesin family member 16B)
- SHROOM3 (shroom family member 3)
- PPP6R3 (protein phosphatase 6 regulatory subunit 3)
- ZCCHC7 (zinc finger CCHC-type containing 7)
- TANC1 (tetratricopeptide repeat, ankyrin repeat and coiled-coil containing 1)
- PCSK5 (proprotein convertase subtilisin/kexin type 5)
- TNKS (tankyrase)
- LAMB3 (laminin subunit beta 3)
- BTBD9 (BTB domain containing 9)
- ANXA1 (annexin A1)
- GOLGB1 (golgin B1)
- PGK1 (phosphoglycerate kinase 1)
- ARHGEF12 (Rho guanine nucleotide exchange factor 12)
- TNFRSF10B (TNF receptor superfamily member 10b)
- CDK13 (cyclin dependent kinase 13)
- AFDN (afadin, adherens junction formation factor)
- SEC31A (SEC31 homolog A, COPII component)
- ERRFI1 (ERBB receptor feedback inhibitor 1)
- PTPRN2 (protein tyrosine phosphatase receptor type N2)
- DNAJC1 (DnaJ heat shock protein family (Hsp40) member C1)
- RPL38 (ribosomal protein L38)
- FRMD5 (FERM domain containing 5)
- HUWE1 (HECT, UBA and WWE domain containing E3 ubiquitin protein ligase 1)
- TRPS1 (transcriptional repressor GATA binding 1)
- PATJ (PATJ crumbs cell polarity complex component)
- WARS1 (tryptophanyl-tRNA synthetase 1)
- SETD5 (SET domain containing 5)
- KDM4C (lysine demethylase 4C)
- RAD51B (RAD51 paralog B)
- ASAP2 (ArfGAP with SH3 domain, ankyrin repeat and PH domain 2)
- EXOC6B (exocyst complex component 6B)
- KMT2C (lysine methyltransferase 2C)
- SAMD12 (sterile alpha motif domain containing 12)
- CCNY (cyclin Y)
- RPS8 (ribosomal protein S8)
- EIF4A2 (eukaryotic translation initiation factor 4A2)
- PGM3 (phosphoglucomutase 3)
- SND1 (staphylococcal nuclease and tudor domain containing 1)

Decreased expression (100):
- HSP90AA1 (heat shock protein 90 alpha family class A member 1)
- TMSB10 (thymosin beta 10)
- FTL (ferritin light chain)
- POTEF (POTE ankyrin domain family member F)
- GAPDH (glyceraldehyde-3-phosphate dehydrogenase)
- HSP90AB1 (heat shock protein 90 alpha family class B member 1)
- IFI27 (interferon alpha inducible protein 27)
- EZR (ezrin)
- LOC102724023 (glutamine amidotransferase class 1 domain containing 3B)
- RPLP1 (ribosomal protein lateral stalk subunit P1)
- RPL23 (ribosomal protein L23)
- YWHAZ (tyrosine 3-monooxygenase/tryptophan 5-monooxygenase activation protein zeta)
- S100A10 (S100 calcium binding protein A10)
- GPRC5A (G protein-coupled receptor class C group 5 member A)
- S100A6 (S100 calcium binding protein A6)
- CALM1 (calmodulin 1)
- PERP (p53 apoptosis effector related to PMP22)
- CBX3 (chromobox 3)
- UBC (ubiquitin C)
- B2M (beta-2-microglobulin)
- EIF2AK2 (eukaryotic translation initiation factor 2 alpha kinase 2)
- TOP2A (DNA topoisomerase II alpha)
- LYZ (lysozyme)
- KRT19 (keratin 19)
- APLP2 (amyloid beta precursor like protein 2)
- CLDN4 (claudin 4)
- PPDPF (pancreatic progenitor cell differentiation and proliferation factor)
- TUBA1B (tubulin alpha 1b)
- GSTP1 (glutathione S-transferase pi 1)
- LIMA1 (LIM domain and actin binding 1)
- PCBP2 (poly(rC) binding protein 2)
- INSIG1 (insulin induced gene 1)
- ITGA2 (integrin subunit alpha 2)
- JUP (junction plakoglobin)
- ST14 (ST14 transmembrane serine protease matriptase)
- TMC5 (transmembrane channel like 5)
- DSTN (destrin, actin depolymerizing factor)
- RPS5 (ribosomal protein S5)
- PRSS3 (serine protease 3)
- ID1 (inhibitor of DNA binding 1)
- CALM2 (calmodulin 2)
- RAB11FIP1 (RAB11 family interacting protein 1)
- UGCG (UDP-glucose ceramide glucosyltransferase)
- ACTN4 (actinin alpha 4)
- LIPH (lipase H)
- SKAP2 (src kinase associated phosphoprotein 2)
- HMGA1 (high mobility group AT-hook 1)
- IFITM3 (interferon induced transmembrane protein 3)
- MX2 (MX dynamin like GTPase 2)
- MUC1 (mucin 1, cell surface associated)
- CAPZA2 (capping actin protein of muscle Z-line subunit alpha 2)
- CYB5R3 (cytochrome b5 reductase 3)
- FOS (Fos proto-oncogene, AP-1 transcription factor subunit)
- TNFRSF21 (TNF receptor superfamily member 21)
- RPS24 (ribosomal protein S24)
- CDK2AP2 (cyclin dependent kinase 2 associated protein 2)
- CTNND1 (catenin delta 1)
- PNRC1 (proline rich nuclear receptor coactivator 1)
- WIPF2 (WAS/WASL interacting protein family member 2)
- LOC112694756 (uncharaterized LOC112694756)
- SP100 (SP100 nuclear body protein)
- SCD (stearoyl-CoA desaturase)
- CLDN7 (claudin 7)
- MUC17 (mucin 17, cell surface associated)
- TPX2 (TPX2 microtubule nucleation factor)
- HMGCS1 (3-hydroxy-3-methylglutaryl-CoA synthase 1)
- DNAJA1 (DnaJ heat shock protein family (Hsp40) member A1)
- NPEPPS (aminopeptidase puromycin sensitive)
- GNB2 (G protein subunit beta 2)
- ADAM9 (ADAM metallopeptidase domain 9)
- PTGES3 (prostaglandin E synthase 3)
- CALM3 (calmodulin 3)
- ACBD3 (acyl-CoA binding domain containing 3)
- RPS4X (ribosomal protein S4 X-linked)
- UQCRQ (ubiquinol-cytochrome c reductase complex III subunit VII)
- NUCKS1 (nuclear casein kinase and cyclin dependent kinase substrate 1)
- CEACAM6 (CEA cell adhesion molecule 6)
- TAX1BP1 (Tax1 binding protein 1)
- DDX60 (DExD/H-box helicase 60)
- ELF3 (E74 like ETS transcription factor 3)
- ANKRD12 (ankyrin repeat domain 12)
- NIBAN2 (niban apoptosis regulator 2)
- ARL6IP1 (ARL6 interacting reticulophagy regulator 1)
- TPI1 (triosephosphate isomerase 1)
- TXNRD1 (thioredoxin reductase 1)
- ITM2B (integral membrane protein 2B)
- RPL19 (ribosomal protein L19)
- COXFA4 (cytochrome c oxidase associated subunit FA4)
- STK24 (serine/threonine kinase 24)
- SERINC3 (serine incorporator 3)
- FDFT1 (farnesyl-diphosphate farnesyltransferase 1)
- IFITM1 (interferon induced transmembrane protein 1)
- TM4SF1 (transmembrane 4 L six family member 1)
- HMGN2 (high mobility group nucleosomal binding domain 2)
- HNRNPR (heterogeneous nuclear ribonucleoprotein R)
- AGR3 (anterior gradient 3, protein disulphide isomerase family member)
- KTN1 (kinectin 1)
- LCN2 (lipocalin 2)
- LPIN1 (lipin 1)
- CDC42BPA (CDC42 binding protein kinase alpha)
